Organism: Homo sapiens
Source: DSigDB
Evidence: expression signature from Connectivity Map microarrays

Down in MCF7 cells (1):
TCF3

Down in PC3 cells (2):
SPANXB1, YWHAE

Up in PC3 cells (1):
UTP18

Compound: Prestwick-967
